troglitazone-5229
Homo sapiens, Harmonizome dataset CMAP Signatures of Differentially Expressed Genes for Small Molecules

Set type: small molecule perturbation
Association: gene-small molecule associations by differential expression of gene following small molecule perturbation
Measurement: gene expression by microarray

Increased expression (97):
- ACOT11 (acyl-CoA thioesterase 11)
- ACP3 (acid phosphatase 3)
- ADAMTS20 (ADAM metallopeptidase with thrombospondin type 1 motif 20)
- ALCAM (activated leukocyte cell adhesion molecule)
- APBB2 (amyloid beta precursor protein binding family B member 2)
- ARHGAP33 (Rho GTPase activating protein 33)
- ARTN (artemin)
- ASB1 (ankyrin repeat and SOCS box containing 1)
- ASPH (aspartate beta-hydroxylase)
- ATP10B (ATPase phospholipid transporting 10B (putative))
- AUTS2 (activator of transcription and developmental regulator AUTS2)
- BCAM (basal cell adhesion molecule (Lutheran blood group))
- BLTP1 (bridge-like lipid transfer protein family member 1)
- BMP1 (bone morphogenetic protein 1)
- C3orf18 (chromosome 3 open reading frame 18)
- CALCR (calcitonin receptor)
- CCL27 (C-C motif chemokine ligand 27)
- CCP110 (centriolar coiled-coil protein 110)
- CD47 (CD47 molecule)
- CD8A (CD8 subunit alpha)
- CLGN (calmegin)
- CNPPD1 (cyclin Pas1/PHO80 domain containing 1)
- COL3A1 (collagen type III alpha 1 chain)
- COL5A1 (collagen type V alpha 1 chain)
- CORO7 (coronin 7)
- CPQ (carboxypeptidase Q)
- CRYGC (crystallin gamma C)
- CST4 (cystatin S)
- CUL7 (cullin 7)
- CYLD (CYLD lysine 63 deubiquitinase)
- DNAJB12 (DnaJ heat shock protein family (Hsp40) member B12)
- DSTYK (dual serine/threonine and tyrosine protein kinase)
- FBLN1 (fibulin 1)
- FGFR1 (fibroblast growth factor receptor 1)
- FOXI1 (forkhead box I1)
- FSCN1 (fascin actin-bundling protein 1)
- FZR1 (fizzy and cell division cycle 20 related 1)
- GAP43 (growth associated protein 43)
- GRIK5 (glutamate ionotropic receptor kainate type subunit 5)
- HIPK3 (homeodomain interacting protein kinase 3)
- HLA-C (major histocompatibility complex, class I, C)
- INPP4A (inositol polyphosphate-4-phosphatase type I A)
- JRK (Jrk helix-turn-helix protein)
- KDM8 (lysine demethylase 8 (putative))
- LOC257152
- LZTS3 (leucine zipper tumor suppressor family member 3)
- MARK4 (microtubule affinity regulating kinase 4)
- MS4A1 (membrane spanning 4-domains A1)
- MST1L (macrophage stimulating 1 like (pseudogene))
- MXD4 (MAX dimerization protein 4)
- MYCL (MYCL proto-oncogene, bHLH transcription factor)
- MYL4 (myosin light chain 4)
- NCKIPSD (NCK interacting protein with SH3 domain)
- NCOR2 (nuclear receptor corepressor 2)
- NFATC1 (nuclear factor of activated T cells 1)
- NFKBIL1 (NFKB inhibitor like 1)
- NPM3 (nucleophosmin/nucleoplasmin 3)
- PARPBP (PARP1 binding protein)
- PBX2 (PBX homeobox 2)
- PIP5K1A (phosphatidylinositol-4-phosphate 5-kinase type 1 alpha)
- PLCD1 (phospholipase C delta 1)
- PLEKHF1 (pleckstrin homology and FYVE domain containing 1)
- POFUT1 (protein O-fucosyltransferase 1)
- POLL (DNA polymerase lambda)
- POU2F2 (POU class 2 homeobox 2)
- PRF1 (perforin 1)
- PTPRS (protein tyrosine phosphatase receptor type S)
- RAB11B (RAB11B, member RAS oncogene family)
- RNF122 (ring finger protein 122)
- RNF19B (ring finger protein 19B)
- SEMA7A (semaphorin 7A (JohnMiltonHagen blood group))
- SH3BP2 (SH3 domain binding protein 2)
- SH3GL3 (SH3 domain containing GRB2 like 3, endophilin A3)
- SLC24A1 (solute carrier family 24 member 1)
- SLC48A1 (solute carrier family 48 member 1)
- SLC4A7 (solute carrier family 4 member 7)
- SLC7A8 (solute carrier family 7 member 8)
- SNX13 (sorting nexin 13)
- SOD2 (superoxide dismutase 2)
- SORT1 (sortilin 1)
- SOS2 (SOS Ras/Rho guanine nucleotide exchange factor 2)
- STK17A (serine/threonine kinase 17a)
- SUGP1 (SURP and G-patch domain containing 1)
- TBC1D19 (TBC1 domain family member 19)
- TCP11L1 (t-complex 11 like 1)
- TMPRSS2 (transmembrane serine protease 2)
- TPK1 (thiamin pyrophosphokinase 1)
- TRAK1 (trafficking kinesin protein 1)
- TRPM2 (transient receptor potential cation channel subfamily M member 2)
- TTC38 (tetratricopeptide repeat domain 38)
- TUBA4B (tubulin alpha 4b)
- UBE2D4 (ubiquitin conjugating enzyme E2 D4)
- UCHL1 (ubiquitin C-terminal hydrolase L1)
- WNT6 (Wnt family member 6)
- ZNF204P (zinc finger protein 204, pseudogene)
- ZNF492 (zinc finger protein 492)
- ZNF862 (zinc finger protein 862)

Decreased expression (97):
- TTLL1 (TTL family tubulin polyglutamylase complex subunit L1)
- POMT1 (protein O-mannosyltransferase 1)
- TRNAU1AP (tRNA selenocysteine 1 associated protein 1)
- CTAGE9 (CTAGE family member 9)
- NRSN2 (neurensin 2)
- KCTD7 (potassium channel tetramerization domain containing 7)
- B3GALT4 (beta-1,3-galactosyltransferase 4)
- LY6G6C (lymphocyte antigen 6 family member G6C)
- ATP8B2 (ATPase phospholipid transporting 8B2)
- RIN1 (Ras and Rab interactor 1)
- MITF (melanocyte inducing transcription factor)
- IGSF1 (immunoglobulin superfamily member 1)
- TMEM121 (transmembrane protein 121)
- RIBC2 (RIB43A domain with coiled-coils 2)
- H2AC13 (H2A clustered histone 13)
- WDR25 (WD repeat domain 25)
- H2AC14 (H2A clustered histone 14)
- LYPLA2P1 (LYPLA2 pseudogene 1)
- GRPR (gastrin releasing peptide receptor)
- H3C8 (H3 clustered histone 8)
- KPTN (kaptin, actin binding protein)
- IL4R (interleukin 4 receptor)
- CCNT1 (cyclin T1)
- IFI6 (interferon alpha inducible protein 6)
- FSD1 (fibronectin type III and SPRY domain containing 1)
- CEBPA (CCAAT enhancer binding protein alpha)
- TAB1 (TGF-beta activated kinase 1 (MAP3K7) binding protein 1)
- SYBU (syntabulin)
- PRKAR1B (protein kinase cAMP-dependent type I regulatory subunit beta)
- SLC38A12 (solute carrier family 38 member 12)
- ZNF668 (zinc finger protein 668)
- GTF3C5 (general transcription factor IIIC subunit 5)
- VAX2 (ventral anterior homeobox 2)
- CENPO (centromere protein O)
- GALK1 (galactokinase 1)
- USP19 (ubiquitin specific peptidase 19)
- POMT2 (protein O-mannosyltransferase 2)
- PIP5K1C (phosphatidylinositol-4-phosphate 5-kinase type 1 gamma)
- IFIT1 (interferon induced protein with tetratricopeptide repeats 1)
- PLA2G10 (phospholipase A2 group X)
- TRAPPC14 (trafficking protein particle complex subunit 14)
- FBXL6 (F-box and leucine rich repeat protein 6)
- B3GNT3 (UDP-GlcNAc:betaGal beta-1,3-N-acetylglucosaminyltransferase 3)
- LY6D (lymphocyte antigen 6 family member D)
- SLC29A3 (solute carrier family 29 member 3)
- ARRB1 (arrestin beta 1)
- RIGI (RNA sensor RIG-I)
- SLC22A14 (solute carrier family 22 member 14)
- SLC68A1 (solute carrier family 68 member 1)
- DDX54 (DEAD-box helicase 54)
- TDRKH (tudor and KH domain containing)
- LAMP3 (lysosome associated membrane protein 3)
- EFNA3 (ephrin A3)
- VWA1 (von Willebrand factor A domain containing 1)
- ENO2 (enolase 2)
- BLNK (B cell linker)
- FAM184A (family with sequence similarity 184 member A)
- PLEKHA6 (pleckstrin homology domain containing A6)
- HERC5 (HECT and RLD domain containing E3 ubiquitin protein ligase 5)
- ACTL8 (actin like 8)
- S100A9 (S100 calcium binding protein A9)
- REEP1 (receptor accessory protein 1)
- VGF (VGF nerve growth factor inducible)
- CLDN15 (claudin 15)
- CEP85 (centrosomal protein 85)
- ERCC5 (ERCC excision repair 5, endonuclease)
- JHY (junctional cadherin complex regulator)
- HECTD3 (HECT domain E3 ubiquitin protein ligase 3)
- INCENP (inner centromere protein)
- PLEKHB1 (pleckstrin homology domain containing B1)
- RGS19 (regulator of G protein signaling 19)
- HYI (hydroxypyruvate isomerase (putative))
- ZNF747 (zinc finger protein 747)
- S100A7 (S100 calcium binding protein A7)
- BMP4 (bone morphogenetic protein 4)
- B4GALT2 (beta-1,4-galactosyltransferase 2)
- SLIT2 (slit guidance ligand 2)
- MAGEH1 (MAGE family member H1)
- DDIT3 (DNA damage inducible transcript 3)
- SEMA4A (semaphorin 4A)
- FLCN (folliculin)
- KYAT1 (kynurenine aminotransferase 1)
- BRINP2 (BMP/retinoic acid inducible neural specific 2)
- PCBP4 (poly(rC) binding protein 4)
- SUN2 (Sad1 and UNC84 domain containing 2)
- EXO5 (exonuclease 5)
- ARPIN (actin related protein 2/3 complex inhibitor)
- SELENOP (selenoprotein P)
- PRELID3A (PRELI domain containing 3A)
- GPRASP1 (G protein-coupled receptor associated sorting protein 1)
- NPIPB15 (nuclear pore complex interacting protein family member B15)
- APOD (apolipoprotein D)
- GABRB2 (gamma-aminobutyric acid type A receptor subunit beta2)
- SLC41A3 (solute carrier family 41 member 3)
- GLRA1 (glycine receptor alpha 1)
- SGCG (sarcoglycan gamma)
- SLCO4A1 (solute carrier organic anion transporter family member 4A1)
